Set: GPR142 knockdown 96h PC3
Species: Homo sapiens
Database: Enrichr library L1000 Kinase and GPCR Perturbations
Set type: genes differentially expressed after knockdown, knockout, mutation or overexpression of the named gene
Resource: https://clue.io/

Up-regulated or higher (300):
H2AP, ATP7B, TAS2R3, PRICKLE3, NR1H2, DESI2, TP63, BET1L, MID1, UNC45A, SGCD, PLXNB2, UBXN7, ADO, RBFOX2, RNPS1, TFAP2A, EPB41L4B, HES2, IGKV4-1, GNPAT, H4C6, IPO8, IL3, PDE6A,
TNFRSF21, GPR4, LINC00837, CDY1, CAMK2A, TF, GH2, MAPK8IP3, LOC728855, BAIAP3, THAP9, GPR75, MAPK8, BCORL1, IKZF2, KDM5A, RFX1, FLJ22184, THG1L, CHRNB4, DUSP11, SMIM14, GPRIN2, KIAA0753, SSUH2,
WNT7A, IGSF9B, BRDT, LIMS3, BPI, SUGP1, GLRA1, SPX, MCF2L2, FAM153A, XCR1, TRDV3, OR10J1, LOC100130331, SPAG4, PPP5C, COQ8B, KCNG1, UBAP2L, RBM26, RTN2, OR2J3, PPIAL4A, HYOU1, SFSWAP,
REPS2, CDKL2, INSIG1, IFNW1, ST8SIA2, SLC52A1, FOXD3, AGBL3, TEX13A, PROZ, PHF2, GNGT1, AMHR2, TP53AIP1, ZNF451, KLRF1, BMP4, ANK2, ZNF205-AS1, TRAFD1, SPP1, SAA3P, C10orf95, ZNF839, PLCH1,
DBP, OR6A2, RAPGEF1, DUS4L, HBZ, UGT8, KNOP1, BLCAP, TPM2, WRNIP1, IL26, CDH12, ALX4, DCAF6, NOL12, ATP1B4, UTF1, ADRA1B, DHX35, CRLF2, TACSTD2, ABL1, HCRTR1, SOCS1, CDKL3,
RPL18, APBB2, KLHL1, DLK2, LDB3, BTG2, ITPR2, LINC00328, ARHGAP6, JAG1, DYNC1LI2, ARSD, RPL10A, F11, EPHA3, MAGEB1, REM1, CBLB, GRIP1, SNTG2, NAA11, MYH1, IL3RA, RYBP, OR2H2,
TRMT112, NEURL1, FLJ20712, SYT5, GSDMB, MKS1, HECTD4, AP3B2, MICOS10P1, HDLBP, H4C7, PTGIR, ABCA2, STAG2, PPP4C, CACNG3, CFAP46, HIPK2, ADISSP, AHCTF1, SERPINA3, ZNF500, C1orf116, MGC2889, TBX6,
DGCR6L, BBS9, STUM, OR52A1, PKD2L2, PRDM10, MORC1, NPVF, TMOD2, MROH9, MYT1, MYO7B, PFDN6, SOX2, AMH, KPNA6, CBX8, PLEKHA1, PRKCE, MAGEB3, DAXX, TIMM8A, TMEM143, CLEC16A, CCT8L2,
UGGT2, PLCD1, CYBB, PLA2G2E, NCR2, DUSP21, JCHAIN, LAMTOR5, FAS, MAGEL2, MLN, GBX1, MMP19, RPL24, LOC441601, ASCL3, NKX2-5, CLPS, BCL6, KCNQ2, AP5Z1, KIR2DL3, DIO3, PDZD7, SLC2A9,
TPP2, DHODH, HERC2P3, CELA2B, FGF20, CES1, DDR1-DT, ZNF221, TMEM151B, CCKAR, RFX3, WNT11, OR1E1, ELOB, PRR15L, SHOX, FANCE, H1-4, ENAH, KCNA1, THAP3, KDM8, BIN2, SLC6A13, CDK17,
RBKS, EIF2S2, TAF4, MIA2, ANKRD36BP2, KIF25, TMPRSS5, TAAR5, RNF32, CCZ1, TMEM94, GAS1, RPL10, NOVA2, KIR3DL1, GYPE, CNGB1, E4F1, DOCK6, DOCK9, DZIP3, KIF24, SLC1A7, CHD2, TRPC4,
APOBEC2, DENND2D, KRT35, KNL1, CSN2, TOP3B, GRTP1, CNKSR1, CEACAM4, SIGLEC8, DLX6, ARL15, GNAT1, ZNF701, UCP3, OPRD1, FABP6, TMBIM6, HPSE, HLA-DOB, PDGFD, CASP10, GUCY1A2, DRAP1, MEG3

Down-regulated or lower (300):
AAMDC ABCG4 ABI3BP ACAT1 ACTR1B ADAM20 AGMAT AGRP AHCYL1 ALKBH4 ALOX12B ANKRD13C-DT ANXA9 AP4S1 APH1B ARHGAP1 ARR3 ARSF ASIC3 ASMT ASRGL1 ATF6B ATF7 B4GALT4 BHMT2
BLTP2 BPGM C11orf24 C2CD5 C2orf42 C2orf72 C3orf52 CADM4 CCDC134 CCNJ CD28 CDK13 CDK6 CDX4 CELF1 CHD9 CHEK2 CHMP2B CHRM2 CLTB CNGB3 CNTN6 COX16 CPPED1 CPSF1
CRB1 CREB1 CRYGA CRYZ CTPS2 CYB5R3 DCAF1 DDR1 DEPDC1 DNAI2 DNAJC7 DPYSL4 DYRK1A DYRK1B EEF1A1 EFS EIF5 ENDOU EP300 ERAL1 FAM120A FAM120C FANCA FANCI FGF17
FN3K FNTB FUT5 GABRA6 GABRG3 GAPDH GDF10 GLB1 GLRX3 GNA12 GNG13 GOLGA5 GP6 GSDME GSTT1 GUF1 H2AX HAUS7 HLCS HNRNPA0 HPRT1 HPS4 HRAS ICMT IGLJ3
IL36RN IL5RA INSL4 INTS3 IRS4 ITGB5 KBTBD4 KCNA3 KCNA4 KCNAB3 KCNV2 KIAA0319L KIDINS220 KLF17P1 KRABD4 KRT33A KRTAP1-3 L1CAM L2HGDH LCE2B LEPROTL1 LIMS2 LOC729799 LRCH4 LTBP3
LY6G5C LYRM2 MALT1 MAP1A MAP2K6 MAP3K9 MARCHF2 MAX MCM3 MCM9 MDC1 MDM2 ME2 MICB MIS18A MLL4 MORC2 MRPL28 MRPS10 MRPS2 MSL2 MT1F MTCL2 MTMR1 MTUS2
MXD1 N4BP2L2-IT2 NAALADL1 NCKAP1L NDUFA3 NF2 NFATC1 NFKB2 NHP2 NIF3L1 NIPA2 NOS3 NUDCD3 NUP205 OAS2 ODF1 OGG1 OLAH OSGIN2 PAPOLG PAPPA PCDHB6 PCNA PGAM1 PGR
PIGK PIK3C3 PIK3R4 PITPNA PITPNM1 PKNOX1 PLA2G15 PLEKHH3 PMEL POLDIP3 POLQ POLR2D POLR2G PPIA PPP2R3C PPP3CC PPP4R2 PRAMEF11 PRKAB2 PRKACG PRKAG2 PSG3 PSMC3 RAB3D RABIF
RAE1 RBM22 RBM3 RDX RER1 RFC2 RFC3 RINT1 RNF8 RNPEPL1 RORA RPL23A RPL32 RPL41 RPLP0 RPS10 RPS13 RPS18 RPS2 RPS28 RPS3 RPSA SART3 SDHC SEC14L3
SETD3 SFT2D2 SGCB SH2D1A SHH SLC41A3 SLC45A2 SMARCD1 SMC1A SMPD1 SOCS3 SON SOX14 SP140 SPAG1 SPG21 SPRED2 SPTLC2 SRD5A3 SRPK1 SSB STAG1 STEAP3 STK25 STK38
SUMO3 SUPT6H SUV39H1 TACC2 TAF5 TAS2R16 TCF25 TCL6 TCTN1 TEDAR TEDC2 TESPA1 TFAM TGM3 THAP7 THOC5 TMEM214 TMEM238L TMEM50A TNFRSF10C TNFRSF4 TOR1AIP1 TP53 TRAF6 TRAM2
TRAPPC14 TSC22D2 TSPOAP1 TSR1 TTC38 TTLL1 TXNDC9 U2AF1 UBE2D2 UGDH URB1 VPS41 VWA8 XBP1 ZBTB32 ZBTB43 ZMAT4 ZMYND10 ZNF142 ZNF24 ZNF280A ZNF280B ZNF3 ZNF473 ZNF506
